# OB-46-IM27_0.01uM

Organism: Homo sapiens
Source: Harmonizome dataset NIBR DRUG-seq U2OS MoA Box Gene Expression Profiles
Set type: drug perturbation
Association: gene-drug perturbation associations by differential expression of gene following drug perturbation
Measurement: gene expression by RNA-seq

Dose=0.01uM, N-[2-[[3-[2-(3-chloroanilino)pyrimidin-4-yl]pyridin-2-yl]amino]ethyl]acetamide (Novartis, 24986839)

Increased expression (22):
- BLVRB (biliverdin reductase B)
- FBXW5 (F-box and WD repeat domain containing 5)
- LGALS1 (galectin 1)
- MVP (major vault protein)
- RPS15 (ribosomal protein S15)
- HSPB1 (heat shock protein family B (small) member 1)
- RPL37A (ribosomal protein L37a)
- TIMP1 (TIMP metallopeptidase inhibitor 1)
- HSD17B10 (hydroxysteroid 17-beta dehydrogenase 10)
- TAF4B (TATA-box binding protein associated factor 4b)
- PHPT1 (phosphohistidine phosphatase 1)
- S100A9 (S100 calcium binding protein A9)
- COX8A (cytochrome c oxidase subunit 8A)
- NDUFA11 (NADH:ubiquinone oxidoreductase subunit A11)
- MZT2A (mitotic spindle organizing protein 2A)
- LMNB2 (lamin B2)
- ROMO1 (reactive oxygen species modulator 1)
- NDUFA13 (NADH:ubiquinone oxidoreductase subunit A13)
- COX5B (cytochrome c oxidase subunit 5B)
- CDC20 (cell division cycle 20)
- HYAL2 (hyaluronidase 2)
- PPDPF (pancreatic progenitor cell differentiation and proliferation factor)

Decreased expression (2):
- TOMM7 (translocase of outer mitochondrial membrane 7)
- BEST1 (bestrophin 1)

Link: https://pubchem.ncbi.nlm.nih.gov/compound/24986839
